Organism: Homo sapiens
Source: Enrichr library LINCS L1000 Chem Pert
Set type: genes differentially expressed after treatment with a drug or compound
Resource: https://clue.io/

Up-regulated or higher (86):
ADH5 ADRA1A ADRA2B ANKRD34C ANXA7 ASB4 CCDC144A CCND2 CDC14A CDH3 COPS7B COPS8 CPD CTSL CTSZ CXCR4 DBI DVL1 ENTREP3 ESR1 FAM182B FASTKD5 FOXC2 GSAP GTF2H2B
HNRNPA3 HUNK HUS1 IGHM IGHMBP2 IL13RA1 IL16 INPP5B IQSEC3 ITGB1BP1 ITPR1 JUN KATNA1 KBTBD2 LAP3 LGI1 LRPAP1 LSM14A MAB21L1 MARS1 MLEC MYCBP2 NPEPL1 NPHP4 NPRL3
NR4A3 NRP2 NRXN2 OCEL1 OGT OR2B2 PARM1 PCBD1 PCNA PGAM1 PHKA1 PIP PIP4K2A PKLR PPFIBP2 PPIA PPIC PRPSAP2 PTGDR REEP4 RELB SLC30A3 SOS2 TAF4 TALDO1
TANC2 TBC1D1 TERF1 TM6SF1 TNFRSF25 TP53AIP1 TRIM13 UBE3C USP15 WSB1 YIPF1

Down-regulated or lower (110):
- ABCA5 (ATP binding cassette subfamily A member 5)
- ABCA6 (ATP binding cassette subfamily A member 6)
- ABCC3 (ATP binding cassette subfamily C member 3)
- ABHD5 (abhydrolase domain containing 5, lysophosphatidic acid acyltransferase)
- ABHD6 (abhydrolase domain containing 6, acylglycerol lipase)
- ADAMTS2 (ADAM metallopeptidase with thrombospondin type 1 motif 2)
- ADCK2 (aarF domain containing kinase 2)
- ADGRE5 (adhesion G protein-coupled receptor E5)
- AGPAT4 (1-acylglycerol-3-phosphate O-acyltransferase 4)
- AKR1C1 (aldo-keto reductase family 1 member C1)
- AKT1 (AKT serine/threonine kinase 1)
- AMZ2 (archaelysin family metallopeptidase 2)
- AOX1 (aldehyde oxidase 1)
- APOC4 (apolipoprotein C4)
- APOE (apolipoprotein E)
- AQP1 (aquaporin 1 (Colton blood group))
- ARHGAP35 (Rho GTPase activating protein 35)
- ASAP3 (ArfGAP with SH3 domain, ankyrin repeat and PH domain 3)
- ASGR2 (asialoglycoprotein receptor 2)
- ASMT (acetylserotonin O-methyltransferase)
- ATP2A3 (ATPase sarcoplasmic/endoplasmic reticulum Ca2+ transporting 3)
- ATP2C1 (ATPase secretory pathway Ca2+ transporting 1)
- ATXN7L1 (ataxin 7 like 1)
- BAHD1 (bromo adjacent homology domain containing 1)
- BHLHE40 (basic helix-loop-helix family member e40)
- BLK (BLK proto-oncogene, Src family tyrosine kinase)
- BLOC1S1 (biogenesis of lysosomal organelles complex 1 subunit 1)
- BNC2 (basonuclin zinc finger protein 2)
- BRCA2 (BRCA2 DNA repair associated)
- BTC (betacellulin)
- C6orf62 (chromosome 6 open reading frame 62)
- CACNB2 (calcium voltage-gated channel auxiliary subunit beta 2)
- CALCOCO1 (calcium binding and coiled-coil domain 1)
- CARMIL1 (capping protein regulator and myosin 1 linker 1)
- CASP10 (caspase 10)
- CCDC33 (coiled-coil domain containing 33)
- CCDC40 (coiled-coil domain 40 molecular ruler complex subunit)
- CCDC92 (coiled-coil domain containing 92)
- CCL5 (C-C motif chemokine ligand 5)
- CD24 (CD24 molecule)
- CDK10 (cyclin dependent kinase 10)
- CDK13 (cyclin dependent kinase 13)
- CDKN2D (cyclin dependent kinase inhibitor 2D)
- CEP135 (centrosomal protein 135)
- CEP85 (centrosomal protein 85)
- CFLAR (CASP8 and FADD like apoptosis regulator)
- CIB2 (calcium and integrin binding family member 2)
- CLDN7 (claudin 7)
- CLTB (clathrin light chain B)
- CMPK1 (cytidine/uridine monophosphate kinase 1)
- COL8A1 (collagen type VIII alpha 1 chain)
- CPNE3 (copine 3)
- CPS1 (carbamoyl-phosphate synthase 1)
- CRADD (CARD and death domain containing adaptor protein)
- CRY2 (cryptochrome circadian regulator 2)
- CRYZL1 (crystallin zeta like 1)
- CYP2A6 (cytochrome P450 family 2 subfamily A member 6)
- CYP2C9 (cytochrome P450 family 2 subfamily C member 9)
- DCTN5 (dynactin subunit 5)
- DEPDC1 (DEP domain containing 1)
- DEPDC5 (DEP domain containing 5, GATOR1 subcomplex subunit)
- DHRS2 (dehydrogenase/reductase 2)
- DNAJC4 (DnaJ heat shock protein family (Hsp40) member C4)
- DNAL4 (dynein axonemal light chain 4)
- DPYD (dihydropyrimidine dehydrogenase)
- ECEL1 (endothelin converting enzyme like 1)
- EHMT1 (euchromatic histone lysine methyltransferase 1)
- ESS2 (ess-2 spliceosome associated protein)
- FDFT1 (farnesyl-diphosphate farnesyltransferase 1)
- FOXG1 (forkhead box G1)
- GABRA4 (gamma-aminobutyric acid type A receptor subunit alpha4)
- GDI2 (GDP dissociation inhibitor 2)
- GOLGA2 (golgin A2)
- GPATCH8 (G-patch domain containing 8)
- GYG2 (glycogenin 2)
- H3C11 (H3 clustered histone 11)
- HADHB (hydroxyacyl-CoA dehydrogenase trifunctional multienzyme complex subunit beta)
- HDLBP (high density lipoprotein binding protein)
- HSD17B12 (hydroxysteroid 17-beta dehydrogenase 12)
- HTR3A (5-hydroxytryptamine receptor 3A)
- MELK (maternal embryonic leucine zipper kinase)
- MYDGF (myeloid derived growth factor)
- NOL7 (nucleolar protein 7)
- NPC1 (NPC intracellular cholesterol transporter 1)
- PLXND1 (plexin D1)
- PRB1 (proline rich protein BstNI subfamily 1)
- PROS1 (protein S)
- PTGS1 (prostaglandin-endoperoxide synthase 1)
- PTK2B (protein tyrosine kinase 2 beta)
- PVRIG (PVR related immunoglobulin domain containing)
- RAC2 (Rac family small GTPase 2)
- RAD54L2 (RAD54 like 2)
- RFX5 (regulatory factor X5)
- RNASEH2A (ribonuclease H2 subunit A)
- RREB1 (ras responsive element binding protein 1)
- SERPINB3 (serpin family B member 3)
- SH3BP5 (SH3 domain binding protein 5)
- SLC38A6 (solute carrier family 38 member 6)
- SOX4 (SRY-box transcription factor 4)
- SZRD1 (SUZ RNA binding domain containing 1)
- TMEM267 (transmembrane protein 267)
- TNFRSF4 (TNF receptor superfamily member 4)
- UTP25 (UTP25 small subunit processome component)
- XBP1 (X-box binding protein 1)
- ZNF821 (zinc finger protein 821)
- ZNF83 (zinc finger protein 83)
- ZNF862 (zinc finger protein 862)
- ZNF91 (zinc finger protein 91)
- ZSCAN12 (zinc finger and SCAN domain containing 12)
- ZSCAN16 (zinc finger and SCAN domain containing 16)

Set: CPC016 A549 6H-rimexolone-10.0
